# LONP2

Organism: Homo sapiens
Source: Harmonizome dataset CM4AI KOLF21J CRISPRi Gene Perturbation Atlas
Set type: gene perturbation
Association: gene-gene perturbation associations by differential expression of gene A following perturbation of gene B
Measurement: gene expression by RNA-seq

lon peptidase 2, peroxisomal.  (NCBI Entrez Gene Database, 83752)

Increased expression (292):
KLRK1, DSG3, PTH2, C6orf58, FOLR2, SLC30A4, OPRL1, GYPB, TAL2, ALPK2, CA1, RFPL3, UBE2U, OR2AG1, ADTRP, PRR23C, SPINK6, SLC16A11, CYP2E1, TRIM15, ZEB2, UGT1A8, PKP1, GPR151, GLYAT,
DPEP2, OSGIN1, PCDH8, ZNF556, USP50, SPAG8, SLC10A6, RAMP3, DDX53, RNASE6, RNASEL, ST8SIA4, NRSN1, CD22, PITX2, AMPD1, ANKRD30B, IL18R1, ABCA6, UMODL1, CRIP1, F2, MLNR, SOWAHB, AVP,
KL, LGALS9, DENND6B, ATP1A4, LUZP4, RTP3, IRX1, NPPB, SPATA31G1, ANGPTL8, ERVW-1, RAG2, MGAT4D, FMO2, SMLR1, TBC1D3L, KRTAP7-1, PARVG, SYT15, UGT2A1, OR2D3, TTLL13, TBXT, DRC5, PNMA6F,
SMIM32, DPEP2NB, SYT15B, CATSPERZ, SPACDR, CCDC187, RTL9, MINAR2, ACOD1, HJV, IL1R2, CDSN, EXOC3L1, CAPN14, RS1, SLC22A11, KLHL35, WEE2, GJA4, SAXO3, SIX6, HRH1, FAM90A26, UPK3B, CHRND,
MTNR1B, PTPRQ, C1QTNF9, CHTOP, HSPB6, TPTE, IL5, SCRT2, CACNA1S, MEOX1, TRIM60, TEX101, C1orf87, C5orf58, MS4A4A, ZC3H11B, ITGA10, KRT13, ERMN, DCAF12L2, KLK6, ZNF843, IGF2, PCDHGB1, CCDC154,
KCNN4, SIRPG, ARL14, PRR35, POU3F2, BEAN1, ACKR2, ABHD1, HK3, CHRNA1, TRIM29, DMTN, MYF6, CCL25, TEX19, BTNL9, AQP6, HHLA2, OR2V2, CLRN1, CXCR4, DGCR6, C16orf78, CD53, PLET1,
DQX1, ISL1, KCNK4, MS4A2, CCL18, TBXA2R, SLC13A1, KCNA6, CST9, CBX2, F2RL3, VSTM1, PTPN7, TAS2R46, SYT5, C22orf31, TGM6, LRRN4, IFNE, LPA, SLC7A9, TEX29, TMEM215, ASCL5, BCL2A1,
NLRP5, MZB1, MYOZ2, VMO1, SLC17A3, ADRA2A, GPRC6A, CGA, ASAH2, NOBOX, MMP3, PRH2, ANKRD53, FUT5, FADS6, PCDHAC2, EPX, OCM, HHIPL2, CAPSL, GPBAR1, GFY, LMAN1L, PADI1, OPTC,
ZNF534, OR14A16, GPR149, PNMA6A, DENND2D, RAMACL, ANGPTL4, DPYSL5, RANBP10, CRYBA1, TEKTIP1, CCDC9, ST6GALNAC5, ISOC1, CHAC2, RHOC, RALBP1, ZNF692, MRPL37, UQCRC1, NOD1, SC5D, DNMBP, CKAP2, CAPRIN2,
KCNN2, ERBB3, STX18, CTDNEP1, MFAP3L, BACH1, TTK, MEX3D, LY6G5C, SCT, CFAP73, HUWE1, GPX2, CBL, TMPRSS11E, RBL2, VGLL4, ATXN1L, KIF18A, KATNAL1, IRS2, JOSD1, SIPA1L2, INSIG1, NAT14,
MED1, POGZ, ZNF830, NIPAL3, PDK3, ABI3, COX17, LDHD, CNRIP1, MST1R, MC1R, TTC4, HYCC2, ATP8A2, CCZ1B, CD9, PEX26, ATXN3, DSG2, PCGF1, BMP7, MRPS11, SUGCT, ORMDL3, HACD3,
PAIP1, FGD1, RPL26, SULT1A2, G2E3, EYA3, TTLL1, TMEM219, XPC, INHBE, PCBP3, KANTR, DTNB, IQGAP2, MAP3K8, RIN2, GNL3

Decreased expression (143):
DEPP1, SFTPB, DLX4, BRICD5, B3GNT3, VCX, LEP, FAM161B, EBI3, CACNG6, AZU1, PRAP1, PRSS51, SPATA32, TMEM150B, DUSP26, BRINP3, FBLN7, DUSP9, MLANA, ARHGAP15, HSF2BP, TACSTD2, PCDHA3, DDX47,
USH1G, FGF20, SACK1A, PEAR1, MICALL2, TMEM177, FNDC7, ASPG, FNDC8, PSKH2, MAB21L1, PCDHGA1, AQP7, CAMK2A, GDPD4, WDR44, SMIM17, GLRB, CCDC178, P2RX3, MROH8, GJC3, COL1A2, PACRG, TPD52L1,
AFP, FRRS1, GABRB3, SKP1, RAB14, CARM1, TBKBP1, PGBD1, SELENOV, TCTN2, R3HDM1, BEND6, ST3GAL1, TMEM254, CAMK2N2, FARP2, IFIT2, SP140, IFI27L1, RASGRP4, CEP15, TPH2, KCNMA1, ZNF469, NR3C2,
MPHOSPH8, POLR3E, ZNF223, MGRN1, DHX36, ARFGAP2, ZNF429, IL23A, PRKCE, PNPLA3, FXYD7, LXN, DAB1, SCRG1, FZD9, BNIPL, MON1B, NLRC5, TNN, VAMP5, CRYBA4, DHFR2, PLEKHJ1, TSPAN11, POLA1,
SENP5, ZNF746, UQCC4, POMGNT2, ZNF470, PABPC4, DENND5B, USP34, ENPP4, CAVIN4, FUCA1, LSM2, PRIMPOL, SIPA1L1, YTHDF3, DUSP12, ZNF557, PFKFB4, BRAT1, GLCCI1, CKMT1B, GALNTL6, PWWP2B, LONP2, BRD3,
SLITRK3, MTX1, DCX, CHP1, SEPTIN11, ESPL1, LRCH1, RNF115, SPAG17, EXOC4, MOV10, NKAP, SERINC2, MNS1, PPIB, NT5C3B, CISD1, C19orf44
